# memantine-4135

Organism: Homo sapiens
Source: Harmonizome dataset CMAP Signatures of Differentially Expressed Genes for Small Molecules
Set type: small molecule perturbation
Association: gene-small molecule associations by differential expression of gene following small molecule perturbation
Measurement: gene expression by microarray

Increased expression (100):
- DUSP1 (dual specificity phosphatase 1)
- ALDH7A1 (aldehyde dehydrogenase 7 family member A1)
- SLC35E2A (solute carrier family 35 member E2A (pseudogene))
- EDA (ectodysplasin A)
- ALDOB (aldolase, fructose-bisphosphate B)
- SSPN (sarcospan)
- KCNN1 (potassium calcium-activated channel subfamily N member 1)
- BRD7P3 (bromodomain containing 7 pseudogene 3)
- CDH10 (cadherin 10)
- CCZ1 (CCZ1 vacuolar protein trafficking and biogenesis associated)
- SH3BP2 (SH3 domain binding protein 2)
- MED25 (mediator complex subunit 25)
- HOXA2 (homeobox A2)
- TOP3B (DNA topoisomerase III beta)
- RGS10 (regulator of G protein signaling 10)
- SUGP1 (SURP and G-patch domain containing 1)
- ACP3 (acid phosphatase 3)
- EMC1 (ER membrane protein complex subunit 1)
- NMNAT2 (nicotinamide nucleotide adenylyltransferase 2)
- CEACAM4 (CEA cell adhesion molecule 4)
- CD58 (CD58 molecule)
- MID1 (midline 1)
- CBFA2T2 (CBFA2/RUNX1 partner transcriptional co-repressor 2)
- ARAP1 (ArfGAP with RhoGAP domain, ankyrin repeat and PH domain 1)
- WHRN (whirlin)
- WDR55 (WD repeat domain 55)
- CLCN4 (Cl-/H+ antiporter 4)
- ERG (ETS transcription factor ERG)
- GSK3A (glycogen synthase kinase 3 alpha)
- ZMIZ2 (zinc finger MIZ-type containing 2)
- GNAT2 (G protein subunit alpha transducin 2)
- FAM171A1 (family with sequence similarity 171 member A1)
- FBXO2 (F-box protein 2)
- HPX (hemopexin)
- PDE4DIP (phosphodiesterase 4D interacting protein)
- GFOD3P (Gfo/Idh/MocA-like oxidoreductase domain containing 3, pseudogene)
- FST (follistatin)
- SLC1A1 (solute carrier family 1 member 1)
- PIK3IP1 (phosphoinositide-3-kinase interacting protein 1)
- FSCN3 (fascin actin-bundling protein 3)
- KCNMB1 (potassium calcium-activated channel subfamily M regulatory beta subunit 1)
- NFKBIB (NFKB inhibitor beta)
- TNFRSF10C (TNF receptor superfamily member 10c)
- MAL (mal, T cell differentiation protein (MAL blood group))
- PRMT2IP (PRMT2 interacting protein)
- PPP2R1B (protein phosphatase 2 scaffold subunit Abeta)
- MIP (major intrinsic protein of lens fiber)
- CADM3 (cell adhesion molecule 3)
- MUC3B (mucin 3B, cell surface associated)
- THBS2 (thrombospondin 2)
- MIER2 (MIER family member 2)
- OR2H2 (olfactory receptor family 2 subfamily H member 2)
- LOC729164
- VPS53 (VPS53 subunit of GARP complex)
- MTCL2 (microtubule crosslinking factor 2)
- AHNAK2 (AHNAK nucleoprotein 2)
- SH3TC1 (SH3 domain and tetratricopeptide repeats 1)
- SPON2 (spondin 2)
- AGFG2 (ArfGAP with FG repeats 2)
- SNX29 (sorting nexin 29)
- CYTH1 (cytohesin 1)
- CXCR2 (C-X-C motif chemokine receptor 2)
- DOCK6 (dedicator of cytokinesis 6)
- TNFRSF11B (TNF receptor superfamily member 11b)
- RANBP3 (RAN binding protein 3)
- SFTPB (surfactant protein B)
- OPRM1 (opioid receptor mu 1)
- APBB2 (amyloid beta precursor protein binding family B member 2)
- PARG (poly(ADP-ribose) glycohydrolase)
- MEFV (MEFV innate immunity regulator, pyrin)
- MYH14 (myosin heavy chain 14)
- CLDN11 (claudin 11)
- MICAL2 (microtubule associated monooxygenase, calponin and LIM domain containing 2)
- NDN (necdin, MAGE family member)
- GABRA2 (gamma-aminobutyric acid type A receptor subunit alpha2)
- SCARF1 (scavenger receptor class F member 1)
- NDUFB7 (NADH:ubiquinone oxidoreductase subunit B7)
- FZR1 (fizzy and cell division cycle 20 related 1)
- CD93 (CD93 molecule)
- FLOT1 (flotillin 1)
- THY1 (Thy-1 cell surface antigen)
- DLK2 (delta like non-canonical Notch ligand 2)
- PTAFR (platelet activating factor receptor)
- EFR3B (EFR3 homolog B)
- LOC647070
- RANBP1 (RAN binding protein 1)
- TIMP3 (TIMP metallopeptidase inhibitor 3)
- COL1A1 (collagen type I alpha 1 chain)
- IGFBP3 (insulin like growth factor binding protein 3)
- TUBA4B (tubulin alpha 4b)
- BTNL3 (butyrophilin like 3)
- CLEC4E (C-type lectin domain family 4 member E)
- STS (steroid sulfatase)
- GAB1 (GRB2 associated binding protein 1)
- ADRA1A (adrenoceptor alpha 1A)
- OR1G1 (olfactory receptor family 1 subfamily G member 1)
- N4BP2L1 (NEDD4 binding protein 2 like 1)
- PTGDS (prostaglandin D2 synthase)
- FCAR (Fc alpha receptor)
- ODAM (odontogenic, ameloblast associated)

Decreased expression (98):
AKR1C2, ALPK1, CNTNAP1, WDR76, CDK6, CEP131, GALNT12, DOK5, FLCN, TMEM53, MTHFD2L, KCNS1, CFHR4, GTF2A1, POM121L2, OSGIN1, CSF1R, HDAC11, CLSTN2, NPY4R, NME5, GINS4, FBXO31, DNAJA4, BRINP2,
EFNA3, A2M, MAP1S, ZDHHC14, LRRC61, TRPV6, H4C4, TENT5C, RECQL4, SNTA1, PTPRM, ZNF137P, EGFL7, A1CF, RNF125, POPDC3, PLPPR1, TCN1, NIPAL2, SERPINA5, DNM3, MAP3K8, B3GNT4, HTR1E, ADCY7,
CLCA1, TRIM16, GPATCH2L, TEP1, ALOX15, EPB41L5, EXD3, RIN2, ZNF230, BAHCC1, WDR4, TIPRL, NELL2, OVGP1, ZNF324, ELP6, KCTD7, RAB3D, CPEB3, TPST1, UPK2, INPPL1, PLEKHA6, UCN, ZNF204P,
KLF1, MVP, PDE8B, POMT2, SGK2, FRK, FAM169A, ZNF652, ERCC4, KLHL25, C10orf95, MED15, SUZ12P1, HMOX1, RALGPS2, PLCD1, UTP20, PRRG4, DGAT1, KRT83, VASH2, HSPA1L, B3GNT3
